FPL-55712
Homo sapiens, Enrichr library LINCS L1000 Chem Pert Consensus Sigs

Set type: genes differentially expressed after treatment with a drug or compound
Resource: https://maayanlab.cloud/sigcom-lincs/#/Download

Up-regulated or higher (243):
ABLIM1 ACAA1 ACACA ACP5 ACP6 ACSF2 ACSM3 ACTA1 ACTA2 ADAM28 AGR2 ALDH3A1 ALDH3B2 AMACR AMMECR1 ANXA1 ATAD2 ATP5MC2 ATP8A1 ATXN1 BAMBI BCLAF1 BNC2 C2CD2 CA12
CA2 CAPN2 CBX5 CCNA1 CCNB1IP1 CCNB2 CD163 CD74 CD84 CDCA4 CDH2 CDHR1 CDK5RAP3 CEP70 CHI3L2 CHL1 CHST12 CIAO3 CIT CKAP5 CNN3 COG7 COPS7A COQ8A COTL1
CRABP2 CRLF1 CTNNA1 CXCL5 CXCL8 CYBA DEFB4A DEPTOR DHCR24 DIRAS3 DKK1 DLGAP5 DLK1 DLST DMAC2L DMBT1 DNAJC12 DPY19L1 DRC9 ECI2 ELOVL2 ENO3 EPHA4 EPHB2 EREG
ERGIC3 ESD EYA2 F13A1 FABP7 FCGBP FGFR3 FSCN1 FXR1 GALNT10 GALNT12 GALNT2 GAP43 GATA3 GATM GGCT GLB1L2 GLUL GNAQ GNG7 GOLIM4 GOLM1 GPER1 GPSM2 GREB1
GSE1 GSTZ1 HAUS4 HEBP1 HLTF HOXC6 HP IDE IDH2 IFITM1 IFT122 IFT25 IGFBP5 IMPDH2 ITGB3BP KCNJ16 KCNQ1 KIF11 KIF20A KLK11 KRT2 KRT6A LAMP3 LGALS2 LIG1
LMO2 LRRC59 MAF MALL MAP2K6 MAP7 MAPK13 MEF2C MELK MLF1 MMP12 MMP9 MYBPC1 NDRG2 NFATC3 NGRN NPC2 NTS PAICS PCDH9 PDZK1IP1 PEX11A PI3 PKIA PLAT
PLCB2 PLK1 PLOD2 PNKP PODXL PPM1H PPP1R13B PRIM1 PRKCA PRKD3 PROM1 PRPF8 PRRC2B PRUNE2 PSIP1 PTPRD PXN RADX RARRES1 RBM34 RBP1 REEP5 RETREG1 RHOB RHOBTB3
RMND1 RNF167 RNH1 RPL36 RSAD1 RSL1D1 S100A10 S100A7 S100A9 SASH3 SATB2 SCD SELL SERPINA3 SERPINB3 SERPINB4 SERPINB6 SIM2 SIRT3 SKP2 SLC22A5 SLC25A13 SLC25A14 SLC2A5 SLC7A7
SLN SMS SNX10 SPAG1 SPATS2L SPINK2 SPINK5 SPP1 SQLE STAR SYNE1 TBC1D31 TECR TFPI2 TGFBI TGM2 THAP11 TIMM9 TMEM231 TNC TNFAIP3 TNFRSF11B TNS3 TPBG TPD52L1
TPK1 TPPP3 TPSAB1 TPSB2 TRIB2 TRIM24 TRIM28 TTC3 TUBB2A TUBB2B TULP4 UBAP2 VSIG4 WWOX WWTR1 ZBTB38 ZIC1 ZNF652

Down-regulated or lower (248):
ADA, ADAMTS5, ADGRE5, ADH1B, ADH1C, ADIPOQ, ADIRF, AMDHD2, AMIGO2, AMPH, AOC3, AOX1, APBB2, APOBEC3A, APOD, ARHGAP29, ARMCX1, ARNT2, ASPN, ASS1, ATP6V1A, AXL, AZGP1, BAG3, BEX1,
BEX4, BHMT2, BMP2, BNIP2, BRINP3, BST2, CAMK2N1, CARTPT, CASP3, CBS, CCL8, CCN2, CCN3, CCNB1, CCNG2, CD52, CD9, CDC42EP3, CDH1, CEACAM1, CES1, CFD, CFH, CHGB, CHIC2,
CHST15, CLEC3B, CLU, CNPY3, COL10A1, COL14A1, COL3A1, COX7A1, CPB1, CRISPLD2, CRP, CTSK, CXCL11, CYB5A, CYB5R2, CYBRD1, DCN, DDIT3, DEGS1, DEPP1, DHDDS, DMXL2, DNAJA3, DNAJB14, DNAJB4,
DUSP5, DUSP6, E2F2, ECM1, ECM2, EEF1A2, EGR2, EGR3, EHD3, EIF1AY, EIF4G1, EIF5, ELOVL4, ENPP2, ERAP1, ERBIN, EXT1, FAM13B, FBLN1, FGFR1, FILIP1L, FOXF1, FRY, FRZB, FSD1,
FUT1, FXYD6, GABRP, GC, GCH1, GPR17, GREM1, GSPT2, GSTT1, HBP1, HECA, HLA-DQA1, HNMT, HTR2B, HYOU1, IGF1, IGF2BP3, IL7R, INA, ISG15, ISG20, ITGA1, ITSN1, JCHAIN, KCNN4,
KCNS3, KIAA0232, KMO, KRT8, L1CAM, LAMB3, LAMTOR3, LDOC1, LGALS4, LIMCH1, LPIN2, LUM, LY6E, MAGEA4, MANSC1, MAP3K7CL, MAPK6, MBP, MEST, METRN, MFAP5, MGLL, MME, MMP2, MT1G,
MT1H, MT2A, MTCL1, MTHFD2L, MX2, MYLK, NADK, NAV3, NID1, NOTCH2NLA, NR3C1, NRBF2, NUAK1, NUDT9, NVL, OLFM4, ORC1, OSBPL10, P2RY14, PDLIM5, PELI1, PELO, PERP, PGAM1, PGRMC2,
PIK3CD, PIM1, PLAC8, PLEKHM1, PLK2, PLPP2, PON1, PPIC, PRKAG2, PSMA6, PTGER4, PTGIS, PTGS2, RARRES2, RASSF2, RFTN1, RGS5, RIN2, RP2, RPN1, RSAD2, RTN2, RUFY3, S100P, SCG5,
SCGB1D2, SCGB2A1, SCGB2A2, SCUBE2, SDC4, SEZ6L2, SFRP1, SFRP4, SLC22A1, SLC29A1, SLC38A1, SLC43A3, SLIT2, SLPI, SPINK1, STAP2, STAT6, STK10, TAF9, TGFBR2, THBS1, THBS2, THY1, TIMP3, TJP2,
TLR4, TM4SF1, TM4SF4, TMEM158, TMPRSS3, TMSB15A, TPST2, TRIB1, TRIB3, TRIM22, TRIM38, TRIM5, UBE2D3, UGT2B4, USP7, VPREB1, WFDC1, WSB1, ZCCHC2, ZFP36L1, ZNF117, ZNF217, ZNF586
